Organism: Homo sapiens
Source: Enrichr library LINCS L1000 Chem Pert
Set type: genes differentially expressed after treatment with a drug or compound
Resource: https://clue.io/

Up-regulated or higher (135):
ABAT, ABLIM1, ACTG1, AGO2, AK2, AKR1C3, ALDH18A1, ALDH7A1, AMDHD2, AP2S1, APOE, APOO, APOOL, AQP1, ARHGAP33, ARID5B, ARL4A, ARSD, ATP11A, ATP1A1, ATP2B3, ATP2C1, ATP5F1C, ATP5F1D, ATXN10,
B4GALT4, BAP1, BCLAF1, BCR, BRWD1, BTN2A2, CACNG4, CAPN10, CARMIL1, CASQ1, CCDC59, CCDC91, CCHCR1, CCL25, CD44, CD6, CDC20, CDC27, CEP83, CERS4, CHD7, CHD8, CHRNA3, CLDN7, CMAS,
CNOT3, CNOT8, COPZ2, CXCR5, CYLD, CYP4A11, CYSLTR2, DCTD, DDB2, DERA, DHRS7, DICER1, DNAAF2, DSG2, DUSP5, EDA, EDEM3, EGFR, EIF2S2, EIF4E, ELAC2, ELAVL2, EMC7, ENC1, ESR1,
EZH2, FAIM, FFAR2, FOXC2, FZD3, GALNS, GCFC2, GLP2R, GPR107, GPR22, GTF2H2B, GYS1, HDGFL3, HEMK1, HMGA2, HMX1, HNF4G, HOMER2, HSD17B11, HYMAI, IFI44L, IL1R1, ITM2B, JPT2, KIF18B,
KIF5C, LAP3, LOXL3, LSM14A, MPIG6B, MYOZ2, NOS3, NOSIP, NOTCH1, NPHP4, NPTN, NPTX1, NR1H2, NR3C1, NTRK2, PATJ, PHKB, PRKAG2, PWP1, REEP5, REG1CP, REX1BD, SMNDC1, SPEN, STXBP1,
SYK, TCERG1, TLCD3A, UBE2C, UBQLN2, UGCG, UTP14A, VWA7, XBP1, ZNF148

Down-regulated or lower (36):
ACTB ACTR5 ALDH9A1 ALDOA ASB1 ASF1A ATP5MJ CASKIN2 CEP135 CES3 CHD3 CLEC1B CLN3 COPB2 CUL9 CYP1A1 DAXX DEGS1 DICER1 DUSP3 EGFR EP300 GABRR2 GFI1B GPATCH3
GPRASP3 GTF2A1 H2AC8 HLA-DMA HROB LINC01565 NGRN POP4 PTK2 RPN1 STAT5B

Set: CPC006 A375 6H-BRD-K28907958-11.1
